Organism: Homo sapiens
Source: Harmonizome dataset CMAP Signatures of Differentially Expressed Genes for Small Molecules
Set type: small molecule perturbation
Association: gene-small molecule associations by differential expression of gene following small molecule perturbation
Measurement: gene expression by microarray

Increased expression (99):
USP24, GPR137, ZNF91, SMPD1, GALNT2, MAPK12, STAT1, SLC50A1, SEC24A, APBA2, NUDT2, AP1G2, ACYP1, B3GNT3, KBTBD4, DYRK3, CTNS, CCNP, TRAPPC10, SIAH1, PCOLCE, ZFR, ZNF652, ORAI2, DGCR2,
TAF9B, PPM1F, JAM3, CASP2, LGALS8, ITSN2, CADM3, POLD4, MKLN1, DDX52, KLHL18, TMPRSS5, GLG1, GCLC, PDS5A, ZC3H14, B3GAT3, NR2F6, BCAS4, AK2, VSIG10, MRPL12, ABCC3, MRC2, SOCS6,
RPS2, COX10, SPN, AP3D1, PHC1, MTO1, COPE, CPOX, LARS2, TPST2, ABCB6, CAPN10, ASIC1, DRC4, DYRK4, MZF1, MINDY1, VRK2, CFLAR, LPAR2, LOC729164, CRYBB2P1, PPIP5K1, CCDC25, PRELP,
NVL, CDT1, RBFA, ZNF79, RAB31, BMAL1, MBNL2, DOCK10, PGRMC2, NPY6RP, NNT, PIGR, TEX13B, MYL10, CCPG1, RARG, HNF1B, HOXB6, ZC3H7B, PCOTH, CTRC, TAOK2, ELP6, NR2F1

Decreased expression (98):
H2AC25, DNAJA4, NOL6, CAV3, TARBP1, ANAPC2, ITIH2, KCNS1, SLC28A3, AXIN1, SLC12A9, IL2RG, GPR3, CHRNB2, TSC22D4, ZNF671, ALPK1, OR2S2, RSAD1, ZNF778, CBL, NBEAL2, GAST, LRRC49, ZSWIM1,
IGFLR1, JRKL, FAM153A, SYT13, GTPBP8, CEACAM4, GNAZ, HELLS, MCOLN1, ATG10, ZBTB22, CHST7, CROT, RAC3, ZNF276, SPAG4, CXCL9, HOMER2, ABCB8, DDX41, BPIFA1, ODR4, ACTR8, SLC20A2, VASP,
ARR3, RNF39, USP19, ASB8, POLM, FGGY, ATAT1, FZD2, MYO1A, NADSYN1, RECQL4, TRIM58, ZNF747, LYZL6, GPR21, TOP6BL, THRB, CHST5, WDR11, ATP11B, OR1D2, NHLRC2, CIAO3, C6orf47, KLK8,
TUBA4B, FRMD8, PLXNA3, KPTN, ZNF816, GRM4, LUC7L, RAPGEF6, GIT1, RABL6, TUT1, DHRS2, INPP5F, NNAT, WDR19, TTF2, CA5BP1, TMEM127, EFNA1, TEAD3, TMEM62, MEFV, DRP2

Gene list: alpha-estradiol-762
